Set: CPC018 HEPG2 6H-cccp-10.0
Species: Homo sapiens
Database: Enrichr library LINCS L1000 Chem Pert
Set type: genes differentially expressed after treatment with a drug or compound
Resource: https://clue.io/

Up-regulated or higher (99):
ACO2, ACTL8, ADAMTS7, ADH5, ADRA2A, APBA1, ARHGAP33, ARHGAP35, ARHGEF3, ARL6IP1, ASMT, ATP11A, ATP2B1, BCLAF1, BLOC1S1, C11orf71, C1orf115, C1orf35, C5, CACNG4, CACNG5, CALU, CARMIL1, CASP6, CCL25,
CCR9, CDC40, CETN2, CFH, CHD8, COPS8, CPN2, CRTAP, CSNK2A1, CSTF2, CUL4B, CUL5, DR1, EEA1, EIF1AX, EN1, ERG28, FBXL12, FDFT1, FERMT2, FOXF1, FPGS, GDI2, GHITM, GTF2E2,
HLF, IL6ST, JPT2, KIF5C, LAMP5, LAP3, LOXL1, MIF, NFIB, NQO2, NR3C1, PLOD2, PLP1, PLS3, PLSCR2, PLSCR4, PLXDC1, PLXNA1, PLXNB1, PODXL, POLR3F, POP5, PTPRF, RAC2, RFPL2,
RFX1, RNASEH2A, RPL31, SH3BP5, SLC22A1, SLC22A5, SLC29A1, SLC30A10, SLC38A6, SLC38A7, SLC3A2, SLC5A6, SMNDC1, SPN, SQLE, SRGN, SSTR3, UTP14A, ZNF451, ZNF783, ZNF821, ZNF83, ZNF862, ZNHIT2

Down-regulated or lower (40):
- ADCY9 (adenylate cyclase 9)
- ALDOA (aldolase, fructose-bisphosphate A)
- ALOX5 (arachidonate 5-lipoxygenase)
- APLNR (apelin receptor)
- ARHGDIA (Rho GDP dissociation inhibitor alpha)
- ATP6V0A1 (ATPase H+ transporting V0 subunit a1)
- ATP6V0C (ATPase H+ transporting V0 subunit c)
- ATRX (ATRX chromatin remodeler)
- BICD1 (BICD cargo adaptor 1)
- BNIP3 (BCL2 interacting protein 3)
- BRD3OS (BRD3 opposite strand)
- CDC14A (cell division cycle 14A)
- CLEC1B (C-type lectin domain family 1 member B)
- CLPX (caseinolytic mitochondrial matrix peptidase chaperone subunit X)
- DCAF6 (DDB1 and CUL4 associated factor 6)
- DLEC1 (DLEC1 cilia and flagella associated protein)
- DTNA (dystrobrevin alpha)
- EID1 (EP300 interacting inhibitor of differentiation 1)
- EPRS1 (glutamyl-prolyl-tRNA synthetase 1)
- FTSJ1 (FtsJ RNA 2'-O-methyltransferase 1)
- GABRA6 (gamma-aminobutyric acid type A receptor subunit alpha6)
- GINS2 (GINS complex subunit 2)
- HAVCR1 (hepatitis A virus cellular receptor 1)
- IFI44L (interferon induced protein 44 like)
- IGF2R (insulin like growth factor 2 receptor)
- IL17RC (interleukin 17 receptor C)
- IMPDH1 (inosine monophosphate dehydrogenase 1)
- IPO7 (importin 7)
- IRF5 (interferon regulatory factor 5)
- JAG2 (jagged canonical Notch ligand 2)
- KDM5B (lysine demethylase 5B)
- MCTP1 (multiple C2 and transmembrane domain containing 1)
- MTCL1 (microtubule crosslinking factor 1)
- NAV2 (neuron navigator 2)
- NPHS2 (NPHS2 stomatin family member, podocin)
- P2RY2 (purinergic receptor P2Y2)
- PHC1 (polyhomeotic homolog 1)
- PTMA (prothymosin alpha)
- PTPA (protein phosphatase 2 phosphatase activator)
- RELB (RELB proto-oncogene, NF-kB subunit)
